# LY6G6F

Organism: Homo sapiens
Source: Harmonizome dataset LINCS L1000 CMAP CRISPR Knockout Consensus Signatures
Set type: gene perturbation
Association: gene-gene associations by differential expression of gene A following perturbation of gene B
Measurement: gene expression by L1000 assay

lymphocyte antigen 6 complex, locus G6F. The human G6f protein is a type I transmembrane protein belonging to the immunoglobin (Ig) superfamily, which is comprised of cell-surface proteins involved in the immune system and cellular recognition (de Vet et al., 2003 [PubMed 12852788]).[supplied by OMIM, Mar 2008] (NCBI Entrez Gene Database, 259215)

Increased expression (250):
TNFSF10, CSRP3, ANXA3, MYBPC1, SPARCL1, DNAJA3, STXBP2, CADM1, S100A7, FABP7, SLPI, RNF167, MT1E, CARHSP1, ABLIM1, MT1F, CD74, GYPC, NKG7, CA2, PDE4B, HERPUD1, GUCY2C, PRMT1, DKK1,
LMO2, COG7, IRF8, SLC6A14, EIF5A, DAZAP2, CPOX, ALCAM, MSX1, HLA-B, SLC4A1, IL32, NIBAN1, PDAP1, MT2A, EEF1A2, AK4, TACSTD2, CALML5, IFI27, TFDP1, CSTA, EXOC5, SERPINA3, NRGN,
MAGT1, ATG5, SMC1A, PTPRZ1, XCL1, ARL5A, PTK2, CLDND1, PRDX2, GPR37, COPS7A, RGCC, LY6D, ERGIC2, PBX1, HLA-DRA, CHRDL1, EPAS1, EIF2S3, ALDH9A1, GABRP, RNASET2, CCL5, ATAD2, IFI16,
KIF5C, ORM1, SPTSSA, CCK, MT1HL1, RDX, NAB1, MT1G, FOXG1, AMMECR1, RNF130, SCGB1A1, RASSF2, FABP4, MYH10, NUDT4, SPRR3, RHOA, MARCO, GANAB, ARG2, UQCRC2, ENTPD1, ODAM, ANXA1,
SOBP, YIPF6, GLUL, RAB5C, MCL1, HPD, SLC2A10, TGFBR2, RAB11FIP1, RSL1D1, LCP2, DRC9, MYO1C, MPHOSPH8, NCOA4, TARBP1, MAPK1, CAMK2N1, TAGLN2, CHEK1, AHSP, GPD1L, CAV1, MT1X, SFRP1,
ID3, SHTN1, CLEC2B, PADI2, SHCBP1, POT1, IL27RA, PIGP, DUOX1, GPR65, RAD51AP1, CD163, DLST, DONSON, NUP37, CTSC, P2RY14, RRM2, APEX1, SYK, A2M, CX3CL1, RAD23B, CLDN1, DHRS2,
TNNC1, C3, SDF2L1, ALDH1A3, ARL1, IGF2BP3, DCTN4, NCF2, HACD3, SCEL, PRNP, PRF1, PTCH1, TMX1, SLC5A6, CAV2, TM9SF3, MED6, HSPD1, GDE1, ATP6V1D, ZFYVE21, DHRS3, C1S, NUDT9,
MSLN, ARPC5, ECHDC2, XIC, RBM38, SRSF1, CAPZB, TMED9, PHB2, CDC42, C4BPA, POLE2, STOM, DLX2, TGM2, ZYX, SKIC8, PRKCQ, DMD, TAF9B, MKI67, ASF1A, HAUS4, SET, ID1,
APOA1, PLA2G4A, AIM2, GZMA, C1QA, RNASEH2A, SFTPD, IL1R2, PSAT1, MPDU1, FGG, GZMB, AGPS, HMOX2, CDC6, FXYD6, LINC00623, SERPINA1, IPO7, CFI, MEX3D, SPINK5, CES1, IL10RB, RPRD1A,
ME2, TFAP2C, ASCL1, B2M, ADORA2B, NUDT21, SP140L, ERGIC3, PALLD, ZNF200, PTGS2, ASAP1, EGR2, MT1H, KRT13, SYNGR2, SNX10, MAGEA3, CCL4, TPX2, MDH1, ST13, ALDH5A1, GMPR2, COQ8A

Decreased expression (249):
SSBP2 MAP7 RPS4Y1 CD320 KDM5D NID2 CTSZ SCGB2A2 TPSAB1 DEPTOR BHLHE41 DACH1 SCGB1D2 CYFIP2 COMP EIF1AY NOTCH1 STK26 HTRA1 GNG11 PTP4A2 PCOLCE DDX3Y SRC CA12
ANPEP COL6A3 TXLNA DCLK1 COL14A1 WDR7 AEBP1 GREM1 PTK2B GADD45A PEG10 COL16A1 CHI3L1 PITX3 FAM117A MMP9 CPA3 ELN TWIST1 PDZRN3 ITGA8 HOXC6 GBE1 CXCL14 KCNE4
PDGFRA LRRC15 SPINK1 RAB8A QPCT TRAF5 THY1 SKIC2 MAF LDOC1 MMP1 VPREB3 WT1 ZSCAN18 TM4SF1 SNAI2 FBP1 LCN2 KRAS AUTS2 DEGS1 PCDH9 SERPINI1 MPC2 PAN2
SMAD7 ISYNA1 ERG UCHL1 GLOD4 LEF1 EFNB2 COL3A1 ITGA4 MYB SRPX HMGCS1 PLXNC1 ARHGEF40 HGF SEPTIN11 IL7R ZNF423 CHAC1 GAL OLFM4 BTG1 PRKCI CCNG2 SLIT1
LAMB2 REG1A PTPRD GUCY1A1 CDH11 POSTN INHBA AK1 GARS1 SFRP4 CTSK CTSD HK2 PTN KLF10 BEX4 FTH1 SQSTM1 PLAAT3 MMP3 SCG5 SERPINE2 TCIRG1 DYNLL1 AGR2
AHR COPG1 DPP4 CYTL1 LRP2 POU2AF1 CEL HEPH CDH17 WASHC4 CD52 QSOX1 POLR2L DDAH1 LMNA PRSS3 SYNE1 FST LAMB1 TFPI2 RCAN2 RTN3 NDUFV1 MICALL2 ADRA2A
AGAP1 PHF1 AKR1B1 FBXL7 P4HA1 EPB41L3 IGFBP6 ZIC1 MB EML3 ZNF329 AAMDC PLPP3 MZB1 NEAT1 TXN DAB2 DPYSL2 TOX3 GRIA2 ICA1 NFATC1 ZDHHC11 ANKRD11 MAST4
LGALS4 MARCKSL1 LPAR1 TTC39A KANK1 NRCAM FBLN2 SPRY2 KIAA0930 PMEL QPRT PBLD EMP1 VIM DCT TNC GAS6 PFKFB3 SLC20A1 KRT20 ITGBL1 PMP22 BGN S100A4 SERINC5
MYO6 SLC3A1 HAS2 COL10A1 TRIM44 BTF3P11 SCUBE2 ZEB2 SEMA6A LGR5 RNF19B MAP7D1 GAS1 GAREM1 PDGFRB ANXA4 PDE4DIP RASA4 ASMTL RNASE1 NT5E FLRT3 HOXB2 PCK1 ATP1B1
SAFB2 CYP1B1 PLK2 EGFL7 ATP8B1 THBS1 ANK2 FBLN1 CCN3 SWAP70 LRPAP1 RSF1 SHOX2 IER5 MPRIP RCAN3 REG1B ZNF395 CXCL3 TGFB3 NDRG1 MLLT3 DPM3 LHFPL2

Link: https://ncbi.nlm.nih.gov/gene/259215
